Organism: Homo sapiens
Source: Harmonizome dataset LINCS L1000 CMAP Signatures of Differentially Expressed Genes for Small Molecules
Set type: small molecule perturbation
Association: gene-small molecule associations by differential expression of gene following small molecule perturbation
Measurement: gene expression by L1000 assay

Increased expression (38):
1060P11.3, ADAM10, APOC1, ARMCX6, ATF3, BAG3, BTG1, CCN1, CD48, CD9, CKS2, DNAJB1, DUSP1, DUSP2, EGR1, ENPP1, FOS, FOSB, GADD45B, GLA, H2BC8, HMOX1, HSPA1A, HSPA6, ITPKB,
JUN, JUNB, LEF1, MAP7, NR4A1, PGGHG, RAD51C, RGS2, SCGB2A2, SIK1, SLC2A3, SLC75A1, SRGN

Decreased expression (32):
ADGRL2, AKR1C1, AKR1C2, ALDH3A2, AQP3, AUTS2, AZGP1, CXCL1, DCLK1, EDNRA, FBLN1, GPX2, HOPX, IGFBP5, IL1R1, LAMA2, MAN1A1, MFAP4, MME, NDNF, NFIB, NRIP1, PALLD, PRDX2, PTGIS,
ROBO1, SCNN1A, SOX11, TFPI, TGM2, TSPAN8, XYLT1

Gene set: BRD-K78126613_-666_HEPG2_6.0_h_10.0_um
